LJP006 HEPG2 24H-AZD-5438-1.11
Homo sapiens, Enrichr library LINCS L1000 Chem Pert

Set type: genes differentially expressed after treatment with a drug or compound
Resource: https://clue.io/

Up-regulated or higher (63):
ALG8 SOX9 BID FBP1 TGFA DACH1 CYBB ITGAM MCOLN1 NPDC1 MMP12 CDK19 RNF128 SH3BP4 SORBS2 CERS6 PTPRO CEMIP2 COL11A1 ATP1B1 IL32 GAL CXCL10 PSTPIP2 BCL2A1
BTN3A2 QDPR CXCL11 CYFIP1 MMP7 SIDT2 TNFSF13 B3GNT1 SLC16A3 PLBD1 CFB TTC3 DST NCF2 INA TNFRSF10B FERMT1 MLLT11 PRSS21 KRT7 GFUS EIF4G3 CCNB1IP1 CSDE1 ICAM1
AMPD2 FNDC3B GBP1 PLOD2 SLC16A1 CXCR4 TMEM45A LGALS3BP SERPINA1 PDZK1IP1 SH3YL1 KRT18 VDAC1

Down-regulated or lower (91):
ABHD4 ADI1 AKAP7 AKR1C1 AKR1C2 AKR1C3 AQP3 ARFGEF1 ATAD2 ATP1A2 BNIP3L CA12 CBX3 CCNA2 CDC25B CDK1 CDKN2C CDKN3 CENPU CES1 CHST2 COL6A3 COX7B CSTA CXCL12
DCN DCPH1 DLC1 DLGAP5 EMP2 ENPP2 FCGBP FEZ1 FGF13 FOXO4 GABPB1 GPX3 H2AX HERPUD1 HMGB2 HOPX HPGD HSPA8 IGFBP4 IGFBP5 IL13RA2 ITGAE ITM2A ITM2C JCHAIN
LGALS3 LPAR1 LXN MALL MAN1A1 MDK MRTFB NCOA2 NDC80 NQO1 NR3C1 NUP85 NUSAP1 PAPSS2 PDZD2 PLK1 PLPP3 POLE2 PPP1R16B PRKCB PTTG1 RAD21 RRM2 S100A6 SGCB
SMC4 SPARCL1 SPC25 SPRED2 STK17A STMN1 TCF4 TFPI TMPO TOP2A TSPAN13 TSPAN7 TYMS UBE2C UCHL1 YKT6
